Organism: Homo sapiens
Source: Enrichr library LINCS L1000 Chem Pert
Set type: genes differentially expressed after treatment with a drug or compound
Resource: https://clue.io/

Up-regulated or higher (39):
HEMK1, APOE, ST3GAL6, APEH, ITGB3, BAX, KDELR2, GBE1, CPNE6, SNCA, ZC3H7B, ATP5PO, ATF1, PRY, VPS26C, HDAC6, PMPCA, HNRNPH3, NOS3, KBTBD11, CA4, EPS8, KHDRBS3, PNLIPRP2, KAT7,
GTPBP8, DEFB1, ADAR, PLS1, IDH3A, BLM, DRD1, NR2F6, CCDC144A, ITIH3, DNAH3, RETREG2, CD8B, RARB

Down-regulated or lower (12):
IFNA2 GUCY1A2 ASGR2 FBN1 MAPKBP1 EED PTPN22 CHRNA5 BRCA2 APOC4 ASH1L NRG1

Set: CPC019 PC3 24H-BRD-K20000640-10.0
